CRCGN015_MCF10A.TP53.M_24H:B09
Homo sapiens, Harmonizome dataset Carcinogenome Chemical Perturbation Carcinogenicity Signatures

(2s)-2-amino-4-(2-aminophenyl)-4-oxobutanoic acid 10.77 um perturbation at 24 h in MCF10A.TP53.M (Carcinogenome)

Set type: small molecule perturbation
Association: gene-small molecule perturbation associations by differential expression of gene following small molecule perturbation
Measurement: gene expression by L1000 assay

Increased expression (158):
ADGRE5, RELB, TSEN2, E2F2, TLR4, UGDH, NR3C1, USP7, KDM5D, EPHB2, EIF1AY, AGO4, CDX2, SNCA, FPR2, GUCY2C, TMEM186, DDX3Y, GPA33, WASF3, SMG9, MCPH1, PLEKHJ1, KCNJ10, NLGN4Y,
SIRT3, DPP6, ZFY, HBQ1, SULT1B1, USP9Y, DNAAF3, UTY, STX11, SLC68A1, LILRB2, BLM, TLR6, PF4, RUBCNL, NOX1, PRMT3, LONRF3, MSLN, CCN6, FABP1, TRAF3, HPRT1, LRRC61, TIPARP,
PHKG1, SMPDL3B, KANSL3, SATB2, GABRQ, TREM1, OMG, SAGE1, IFNGR2, BMP8B, GLRA2, HOXA2, AURKC, CBLN1, CCDC88C, PTPRJ, MGMT, BLK, PAX7, SYNGR4, NRXN1, KCNJ12, MRPL11, DAO, C5AR1,
GTF2IRD1, EXOSC10, CDX1, APBA3, ERCC2, KLHL7, ATP9B, TMOD2, ZNF747, DNMBP, NTHL1, MARCHF2, RABGEF1, FPR1, HSD17B11, ATP1A3, CAMKMT, LILRA1, DCAF4, SLC16A5, POLD1, PIK3CG, ABL2, TSHR, TBCEL,
NMNAT2, CAPN1, NT5M, HCRT, ID1, TNFRSF1B, PLEKHM2, RAG1, MARK3, TUBAL3, GSPT1, SLC26A3, MACROD1, ZNF428, ZNHIT2, PPBP, SIK3, CAPN15, TTI2, TRIM25, BEST2, HOXA10, KANK1, METTL22, UBE2D1,
RBFA, ATOH1, UCKL1, CA10, TMEM80, RFX2, LILRA6, POLR1G, HOXB9, ARC, RALGPS1, MCM10, KCND2, SQOR, ADGRE2, SPANXA1, MEX3C, HYI, QTRT2, CCNP, SLC9A3, BMP3, FHIT, NFKB1, TM6SF1,
ZMAT3, TLX1, FRAT1, SLC29A2, IFNA21, TMSB4Y, CHD7, OXTR

Decreased expression (61):
NUSAP1 CLPX TUBB6 RNF167 DYNLT3 CRTAP PSIP1 KDM6A GFUS ZWINT TUBA4A UBA1 SMC1A KDM3A ZRSR2 RRM2 TOR1AIP2 PRKACB PSMD6 ATP6V1E1 KDM5C RGS2 MFAP1 SLC31A1 HMGN1
SRP14 RTF1 LIMA1 ACTA2 PCLAF CDC37L1 C1QBP LOC124905557 RACGAP1 IMPA1 WLS CD164 APEX2 TRAPPC2 PRC1 ARHGAP10 PROM1 CBR3 MCM3 SGK1 LCN2 S100A7 JAK1 DDX3X MSN
PPIP5K1 AK4 ARFGAP3 FAM32A TSPOAP1 LOC128125814 TMEM47 BNIP2 PRR13 TBC1D15 GTF2A2
